# Methyldopa-325 mg/kg in Water-Rat-Heart-1d

Organism: Rattus norvegicus
Source: Enrichr library DrugMatrix
Set type: genes differentially expressed in rat or human cells and tissues after a compound
Resource: https://ntp.niehs.nih.gov/drugmatrix/

Up-regulated or higher (269):
Abra, Acadl, Acadm, Acat1, Acot13, Adora3, Akt1, Alas1, Alas2, Alox15, Ankrd10, Apoe, Araf, Arhgap21, Arl6ip5, Atf3, Atp5mc3, Atp5mf, Baat, Babam2, Bag1, Bag3, Bfar, Bola1, Bpgm,
Brox, Bud31, Bzw2, C1h19orf81, C1qb, C1qc, Ca2, Cabcoco1, Capn15, Cblb, Ccl2, Ccl5, Ccl6, Ccnd2, Ccng1, Cdkn1a, Cdv3l1, Cebpd, Chchd3, Chpt1, Chst10, Churc1, Cmbl, Cops2, Coq3,
Cox17, Cox5a, Cox7b, Cpt1b, Cpt2, Crat, Cryab, Csrp3, Cyp1b1, Cyp2e1, Dapk1, Dcxr, Dlat, Dot1l, Dsp, Dstn, Dusp2, Eci3, Egln1, Ehd1, Eif3h, Enc1, Etfb, Faap24, Fabp4,
Fahd2a, Fgf9, Fgl2, Fh, Fhl1, Fmc1, Fos, Furin, Gclm, Gfpt2, Ghdc, Gldc, Glod5, Glrx3, Glul, Hadhb, Hdac7, Hdip1, Herpud1, Hmga2, Hmgb1, Hmox1, Hnrnpm, Hrg, Hspa8,
Hspb7, Htra3, Ibsp, Id1, Ifngr1, Ikzf5, Inhbe, Irak1, Irf2bpl, Isca1, Ivns1abp, Jam2, Kcna2, Kcnt1, Khdc4, Khk, Klhl24, Klhl41, Kmt2b, Kpna3, Krcc1, Ldb3, Ldhb, Lgals3, Lmcd1,
Lmod2, Lrpprc, Ltap1, Luc7l2, Lypla1, Mag, Mcee, Mdh2, Med1, Mgat3, Mgp, Mgst1, Mif, Mkrn1, Mmp14, Mmp2, Mpp1, Mrps23, Mrps5, Msl3, Mtus1, Myh11, Ndrg4, Ndufaf8, Ndufb7,
Ndufs2, Ndufs6, Ndufv2, Nek7, Nlgn2, Nme2, Nomo1, Npm1, Nptxr, Npy, Nudt7, Obscn, Pabir1, Pccb, Pcmtd2, Pcsk7, Pde4dip, Pdk4, Pecr, Penk, Pfdn2, Pgm2, Pklr, Plaat3, Plat,
Plin3, Plpbp, Pmpca, Pnpla2, Polr2f, Popdc2, Ppfibp1, Ppif, Ppp1cb, Ppp1r3c, Ppp4r3a, Prph, Psma5, Psmb4, Psmc1, Psmc2, Psmd12, Psme4, Ptcd3, Pts, Qki, Ran, Resf1, Retreg1, Rnase4,
Rnf130, Rpl23, Rpl29, Rpl32, Rpl35a, Rps17, Rps3a, Rps6, Rps7-ps20, Rps8, Rsad2, Rsl1d1, Rxrg, Sars1, Scn4a, Sdcbp, Sdhb, Sdhd, Sert1, Sesn1, Sfpq, Shank3, Slc25a3, Slc4a1ap, Slpi,
Smad5, Smarcc1, Snrpel1, Sod1, Son, Sorbs1, Sparcl1, Spop, Src, Srrm2, Srsf5, Sulf2, Sult1a1, Swi5, Tacr1, Tarbp2, Tcp11l2, Tfam, Tfb2m, Tfg, Tgm2, Timm10, Tmed9, Tmem82, Tmod1,
Tnnt2, Tpd52l1, Tpm1, Trappc13, Txnip, Tyrobp, Ugp2, Uqcrh, Usp14, Vdac3, Vipr1, Vps51, Wdr13, Wsb2, Xirp1, Ybx3, Zc3h15-ps3, Zfp36l2, Zfp638

Down-regulated or lower (331):
Abca1, Acaa2, Acadvl, Acsl1, Acta2, Actl6a, Actn2, Adam15, Agl, Agrn, Ahdc1, Aifm1, Akr1a1, Akr1b1, Aldh6a1, Anapc2, Anapc5, Ankmy2, Ankrd9, Apba2, Apln, Apoo, Arf4, Arid2, Atad1,
Atp5f1a, Atp5f1c, Atp5f1d, Atp5mc1, Atp5mc2, Atp5pb, Atp5po, Atp6v1c1, Bckdhb, Bckdk, Brd2, Bsg, Btbd1, Btbd2, C18h18orf32, C20h6orf136, Calm3, Canx, Casq1, Cav1, Cavin1, Cavin2, Cavin3, Cbx6, Ccdc47,
Cd74, Cdc42, Cdk19, Cipc, Cisd1, Ckm, Clu, Coa5, Col4a1, Col5a1, Copb2, Cops9, Coq7, Coq9, Cox10, Cox6a2, Cox7a2l, Cox8b, Cpd, Cpne3, Csde1, Csrp1, Cstb, Cxxc5, Cycs,
Ddi2, Degs1, Dennd5a, Dlc1, Dnaja2, Dnpep, Doc2g, Dram2, Dusp7, Echs1, Eef1b2, Eef1g, Efnb3, Efr3a, Ehd2, Ehd4, Eif2s1, Esd, Fads3, Fblim1, Fez2, Fhl2, Fth1, G0s2, Gadd45gip1,
Gars1, Gbe1, Gdi2, Gja1, Gnat3, Gnb1, Gpc1, Hacd1, Hadh, Hbs1l, Hhatl, Hmgn1, Hprt1, Hrc, Hspa5, Hspb6, Hspe1, Idh3g, Idi1, Igfbp5, Immt, Imp3, Inha, Irx4, Itga7,
Itgb1bp2, Kansl2, Kgd4, Klc1, Kmt5a, Lage3, Lamp1, Lamtor1, Lamtor2, Ldha, Ldhal1, Lgals3bp, Lix1l, LOC100125365, LOC100910973, LOC312678, LOC685548, LOC690109, Lrp1, Ltbp4, Lynx1, Lypla2, Lzts2, Macrod1, Maf1,
Map2k1, Marchf6, Mcrip2, Me3, Mfge8, Micos10, Mmp15, Mrfap1, Mrpl16, Mrpl17, Mrpl28, Mrpl30, Mrpl43, Mrpl45, Mrpl9, Mrps12, Mrps16, Mrps18b, Mrps24, Mrps35, Mrps7, Mtch2, Myadm, Mybpc3, Myl3,
Nap1l4, Napa, Ndufa10l1, Ndufa3, Ndufa5, Ndufb10, Ndufb11, Ndufb5, Ndufb8, Ndufs7, Nfib, Nnt, Nrep, Ntm, Ntmt1, Osbp, Oxa1l, P4hb, Pacsin3, Pcbp1, Pcsk6, Pde4b, Pdlim3, Pdp1, Pgam1,
Pgk1, Phb2, Phospho1, Pitpnb, Pkdcc, Pkig, Plcg1, Plekha1, Plekhb2, Pln, Plpp3, Plpp7, Pmm2, Pmvk, Pnpt1, Pola2, Pole4, Postn, Ppa1, Ppp1r14c, Ppp1r18, Ppp2ca, Ppp2r1b, Ppp3ca, Prc1,
Psma1, Psmb7, Psme1, Ptgis, Ptgr2, Ptpn11, Puf60, Rab11b, Rack1, Rarres2, Rbm39, Rbpms2, Rere, Retsat, RGD1561181, Rhoc, Rhot1, Rnasek, Rnf10, Rnf114, Rnpep, Rpl10, Rpl10a, Rpl39, Rpl6,
Rps10, Rps15, Rps19, Rps20, Rrad, Rraga, Rtl8a, S100a16, Samm50, Sec11a, Selenof, Selenow, Serf2, Sf3b2, Sft2d1, Sgcb, Sh3bgr, Slc16a1, Slc25a4, Snrpb, Snw1, Snx3, Sparc, Spink8, Stmn1,
Sub1, Dst, Tceal8, Tcp1, Tfrc, Thada, Tigar, Timm17a, Timm8a1, Timp2, Tjp1, Tle5, Tmed2, Tmem147, Tmem14c, Tmem212, Tmem256, Tmem38a, Tmem50b, Tmem65, Tmpo, Tnfsf12, Tnni3, Tnni3k, Tns1,
Tomm22, Tpm2, Tpm4, Trap1, Trim28, Trim72, Tsen34, Tspan3, Ttc1, Tuba1b, Tubb4b, Tubb5, Ube2b, Ube2l3, Ube2z, Ubl4a, Ubqln1, Ufl1, Uncx, Uqcc2, Uqcrc2, Use1, Usp28, Usp5, Vps29,
Wdr1, Wls, Zdhhc4, Zeb1, Zfand6, Zfx
